Gene list: Globally Amplifies Hmgn1 Prob GSE121066 1
Species: Mus musculus
Database: Enrichr library RNAseq Automatic GEO Signatures Mouse
Study: GSE121066
Set type: genes differentially expressed between conditions of a GEO RNA-seq study

Up-regulated or higher (250):
Gfra2, Hmmr, Trib2, Ttll11, Vpreb1b, Exo1, 2410002F23Rik, Pcdh11x, Cdca7, Dntt, Gbp7, Pus7, Acrbp, Trp53i11, Arhgef39, 2700099C18Rik, Rps7-ps3, Trgc3, Pask, Ccdc138, Birc5, Msantd1, Vpreb3, Nxpe3, mt-Nd3,
Fbxl12, Obi1, Vat1l, Thrb, Drc7, Rfc3, Cenpn, Nop58, Gm8242, Cbx1, Ncaph, Socs2, Prps1, Aurka, Grb7, Uhrf1, Snrpa1, Suv39h1, Ilf2, Psat1, Treml2, Srsf2, Msh6, Ccnb1ip1, Phf6,
Fam72a, Ccna2, Asns, Nuf2, Lin52, Trgc2, Tfdp1, Gm20518, Mid1, Tmem59l, Erg, Trip13, Ankle1, Ca12, Stmn1, Slc1a5, Med14, Tpx2, Nrxn2, Elovl6, Cdc6, RP23-74O12.8, Prim1, Ccnb2, Zfp607a,
Igll1, Knstrn, Pcdhga6, Pole, Erdr1x, Enpep, Sae1, Gm10182, Mms22l, Ska1, Tubb4b, Atp1b1, Chaf1a, Dnase1l2, Rcsd1, Gm13167, Marcksl1, Sap130, Map9, Sephs1, Gm44973, Ccn6, Cks1b, Gemin4, Sertad4,
Ccnd3, Pbk, Kit, Ets1, Cdc23, Smc3, Tmem39a, Phgdh, Ccp110, Ccne2, Birc2, Cacnb2, Mcm3, Bst1, GM21750, Mcm2, Crlf1, Bzw2, Bcl11a, Agbl5, Epb41l4b, RP23-385G14.1, Rfc5, Lsm2, Coxfa4l3,
Gm7993, Dna2, AW146154, Rnf8, Pabpc4, Scn2b, Fkbp4, Vpreb1a, Rpia, Taf2, Fam221a, Nsl1, Men1, Kbtbd8, Rras2, Rai1, Gm9847, Bcat1, Ncapg, GM10040, Taf11, Sgo1, Fcrl6, Gprin3, Trgc1,
Gm6685, Ppil1, Gldc, Gng4, Uck2, Trp53, Cenpk, Bcr, Mier3, Klhl23, Mpzl2, Cenpw, Cdca5, Adgrg1, Prkd2, Gm10259, Ccnb1, Usp1, Wdr76, Top3b, Rmi2, Ankrd6, Psrc1, Mcm7, Zfp983,
Impdh2-ps, Clgn, Gm4482, Dennd2d, Ssrp1, Rag2, Clspn, Matcap2, Arhgap15, Csrnp1, Ppa1, Lef1, Brix1, Mex3a, H2ax, Oip5, Amotl1, Gimap9, Arpp21, Ccdc163, Cish, Gmfg, Fancb, Rftn2, Ube2c,
Ptma, Ckap2, Fgf13, Tnfsf11, Fcho1, Fsip2l, Ezh2, Dtymk, Pola2, Rpl29, Gm8369, Dut, Slc43a1, Scn4b, Fam98a, Pou2af1, Khdrbs1, Fignl1, Aldh18a1, Zfp422, Macroh2a1, Bora, Ska2, Myh10, Smtnl2,
Ca2, Tra2a, Cdc45, Depdc1b, Tenm4, C2cd5, Taf6, Mtpap, Incenp, E2f2, Hmgb2, Impdh1, Rogdi, Nrde2, Asb13, Pgf, Rbm38, Tefm, Kif18b, Pcyt2, Gm21596, Ddx39a, Sntg2, Gbp6, Brca1

Down-regulated or lower (250):
Gm28438, Csmd1, Ccn2, Myo1b, Cyp1b1, Akr1b8, Col5a2, Arrdc4, Bgn, Col8a1, Rab20, Nav2, Col6a1, Col12a1, Fermt2, Col2a1, Slc7a2, Cald1, Sparc, Thbs1, Fads3, Col6a3, Cttn, Slc7a8, Dynlt1b,
Gng12, Plpp3, Adam8, Perp, Pdgfra, Irx3, Tmem35b, Siglec1, Tnfsf13, Col3a1, St3gal4, Pcdhgc3, Eml1, Igha, Prl2c2, Fat1, Mmp14, Grem1, Fkbp10, Loxl3, Kcnk13, Fzd7, Pdgfa, Timp3, Mrc2,
Gch1, Plin4, Gla, Eya4, Arfgef3, Sema5a, Cdh11, Bmp2, Rassf8, Selenon, Col16a1, Pdxk, Serpinh1, Ghr, Kifc3, Gm4540, Cav1, Slco5a1, Def8, Stmn2, Abcc3, Epb41l3, Osmr, Slit2, Ccl7,
Ank, Igkv6-13, Fer, Enpp2, Ecm1, Adamtsl5, Lrp12, Parva, Syt13, Nckap1, Unc5b, Serping1, Gli3, Col4a1, Tbx3, Ak1, Tnfrsf11b, Sp7, Neo1, Myo10, Itgb5, Antxr1, Nrp1, Slc7a4, Sfrp1,
Mlph, Raph1, Tm4sf1, Timp1, Pcdh7, Emp2, Gpr176, S1pr3, Scara3, Fth1-ps, Il4ra, Sphk1, Sdc2, Zbtb38, Msrb3, Vldlr, Dag1, Pam, Dusp4, Coq10b, Nrn1, Pdgfrb, Flot2, Sec24d, Zfhx4,
Fbn1, Ptx3, Plec, Eya1, Serpinf1, Fkbp9, Lamb1, Mme, Gja1, Col1a2, Lmna, Atp11a, H2bc23, Steap2, Abca5, Hspg2, Cxcl12, Prrx1, Epdr1, Col18a1, Wnt5a, Bicc1, Cd109, Creg2, Ddr2,
Gm9493, Ccl9, Fbxo39, Col5a1, Smoc2, Rgs16, Arrdc3, Bmpr1a, Ptgs2, Mmp13, P4ha3, Prelp, Fn1, Wdfy1, Hmga2, Sh3d19, Lurap1l, Nid1, Pcolce, Rbfox2, C1s1, Etl4, Neu1, Sowahc, Tnc,
Tspan12, Sfrp2, Vcl, Dcn, Aqp1, Aebp1, Gm18537, Thbs2, Lox, Cpe, Marchf8, Ighg2c, Adgrf5, Loxl1, Ccn1, Sox9, Gba1, S100a16, Serpine1, Kitl, Slc8a1, Wwtr1, Chpf, Nsg1, Amotl2,
Srpx2, Stab1, Mdfic, Flrt2, Cdh2, Dtx4, Gm12499, Dlc1, Gpc1, Vcan, Dennd2b, 5031439G07Rik, Mafb, Dclk1, Fscn1, Lgr6, Fgfr1, Sfrp4, Atp7a, Klf4, Adam19, Nat8l, Ighv8-8, Ltbp1, Ltbp2,
Tmem181a, Fgf7, Ckap4, GM42742, Pmp22, Col6a2, Ccnd1, Actn1, Reln, Ier2, Clu, Jchain, Csf1, Sdc3, Cavin1, Ppp1r9a, Fat4, Vwf, Qpct, Dpysl3, Errfi1, Col4a2, Shox2, Ccl2, Niban2
